Gene set: LJP006 A375 24H-mitoxantrone-0.37
Species: Homo sapiens
Database: Enrichr library LINCS L1000 Chem Pert
Set type: genes differentially expressed after treatment with a drug or compound
Resource: https://clue.io/

Up-regulated or higher (131):
- ABCA1 (ATP binding cassette subfamily A member 1)
- ABCG1 (ATP binding cassette subfamily G member 1)
- ACBD3 (acyl-CoA binding domain containing 3)
- ACKR3 (atypical chemokine receptor 3)
- ACTA2 (actin alpha 2, smooth muscle)
- AKAP8L (A-kinase anchoring protein 8 like)
- AMOTL2 (angiomotin like 2)
- ANKRA2 (ankyrin repeat family A member 2)
- AREG (amphiregulin)
- ASS1 (argininosuccinate synthase 1)
- ATF3 (activating transcription factor 3)
- BAX (BCL2 associated X, apoptosis regulator)
- BHLHE41 (basic helix-loop-helix family member e41)
- BLCAP (BLCAP apoptosis inducing factor)
- BRD2 (bromodomain containing 2)
- BTG2 (BTG anti-proliferation factor 2)
- CCN1 (cellular communication network factor 1)
- CD55 (CD55 molecule (Cromer blood group))
- CDKN1A (cyclin dependent kinase inhibitor 1A)
- CEBPB (CCAAT enhancer binding protein beta)
- CKM (creatine kinase, M-type)
- COL4A5 (collagen type IV alpha 5 chain)
- CREM (cAMP responsive element modulator)
- CXCL10 (C-X-C motif chemokine ligand 10)
- CXCL13 (C-X-C motif chemokine ligand 13)
- CXCR4 (C-X-C motif chemokine receptor 4)
- CYLD (CYLD lysine 63 deubiquitinase)
- DDB2 (damage specific DNA binding protein 2)
- DDIT3 (DNA damage inducible transcript 3)
- DHRS2 (dehydrogenase/reductase 2)
- DLK1 (delta like non-canonical Notch ligand 1)
- DNAJB2 (DnaJ heat shock protein family (Hsp40) member B2)
- DUSP1 (dual specificity phosphatase 1)
- DUSP14 (dual specificity phosphatase 14)
- DYRK3 (dual specificity tyrosine phosphorylation regulated kinase 3)
- EGR1 (early growth response 1)
- EGR2 (early growth response 2)
- FAS (Fas cell surface death receptor)
- FDXR (ferredoxin reductase)
- FHL2 (four and a half LIM domains 2)
- FILIP1L (filamin A interacting protein 1 like)
- FOS (Fos proto-oncogene, AP-1 transcription factor subunit)
- FOSB (FosB proto-oncogene, AP-1 transcription factor subunit)
- FOSL2 (FOS like 2, AP-1 transcription factor subunit)
- GADD45A (growth arrest and DNA damage inducible alpha)
- GADD45B (growth arrest and DNA damage inducible beta)
- GDF15 (growth differentiation factor 15)
- GEM (GTP binding protein overexpressed in skeletal muscle)
- GOLGA8A (golgin A8 family member A)
- GOLGA8B (golgin A8 family member B)
- GUSBP3 (GUSB pseudogene 3)
- H1-2 (H1.2 linker histone, cluster member)
- H2AC6 (H2A clustered histone 6)
- H2BC12 (H2B clustered histone 12)
- H2BC12L (H2B clustered histone 12 like)
- H2BC5 (H2B clustered histone 5)
- HES1 (hes family bHLH transcription factor 1)
- HLA-DQA1 (major histocompatibility complex, class II, DQ alpha 1)
- HMOX1 (heme oxygenase 1)
- HSPB8 (heat shock protein family B (small) member 8)
- IER5 (immediate early response 5)
- IL1B (interleukin 1 beta)
- IL1R2 (interleukin 1 receptor type 2)
- INPP1 (inositol polyphosphate-1-phosphatase)
- INPP5D (inositol polyphosphate-5-phosphatase D)
- ISG20 (interferon stimulated exonuclease gene 20)
- JAG1 (jagged canonical Notch ligand 1)
- JAM2 (junctional adhesion molecule 2)
- JUNB (JunB proto-oncogene, AP-1 transcription factor subunit)
- KLF4 (KLF transcription factor 4)
- LIMK2 (LIM domain kinase 2)
- LPXN (leupaxin)
- MAF (MAF bZIP transcription factor)
- MAFF (MAF bZIP transcription factor F)
- MDM2 (MDM2 proto-oncogene)
- MIR22HG (MIR22 host gene)
- NCF2 (neutrophil cytosolic factor 2)
- NFKBIA (NFKB inhibitor alpha)
- NOSIP (nitric oxide synthase interacting protein)
- NR4A1 (nuclear receptor subfamily 4 group A member 1)
- NR4A2 (nuclear receptor subfamily 4 group A member 2)
- NR4A3 (nuclear receptor subfamily 4 group A member 3)
- NRCAM (neuronal cell adhesion molecule)
- NUPR1 (nuclear protein 1, transcriptional regulator)
- ODC1 (ornithine decarboxylase 1)
- PEG3 (paternally expressed 3)
- PHLDA3 (pleckstrin homology like domain family A member 3)
- PLK2 (polo like kinase 2)
- PMAIP1 (phorbol-12-myristate-13-acetate-induced protein 1)
- PPM1D (protein phosphatase, Mg2+/Mn2+ dependent 1D)
- PPP1R15A (protein phosphatase 1 regulatory subunit 15A)
- PTBP2 (polypyrimidine tract binding protein 2)
- PTP4A1 (protein tyrosine phosphatase 4A1)
- RBKS (ribokinase)
- RELB (RELB proto-oncogene, NF-kB subunit)
- RGS1 (regulator of G protein signaling 1)
- RGS2 (regulator of G protein signaling 2)
- RIOK3 (RIO kinase 3)
- RND3 (Rho family GTPase 3)
- RPS27L (ribosomal protein S27 like)
- RRAD (RRAD, Ras related glycolysis inhibitor and calcium channel regulator)
- RRP12 (ribosomal RNA processing 12 homolog)
- RRP8 (ribosomal RNA processing 8)
- RSL1D1 (ribosomal L1 domain containing 1)
- SAMSN1 (SAM domain, SH3 domain and nuclear localization signals 1)
- SAT1 (spermidine/spermine N1-acetyltransferase 1)
- SERPINE1 (serpin family E member 1)
- SESN1 (sestrin 1)
- SLC25A36 (solute carrier family 25 member 36)
- SNAI2 (snail family transcriptional repressor 2)
- SNAPC1 (small nuclear RNA activating complex polypeptide 1)
- SOD2 (superoxide dismutase 2)
- SOX9 (SRY-box transcription factor 9)
- SPATA20 (spermatogenesis associated 20)
- STAR (steroidogenic acute regulatory protein)
- STC1 (stanniocalcin 1)
- STK38L (serine/threonine kinase 38 like)
- TAP1 (transporter 1, ATP binding cassette subfamily B member)
- TENT5A (terminal nucleotidyltransferase 5A)
- TIGAR (TP53 induced glycolysis regulatory phosphatase)
- TNFAIP3 (TNF alpha induced protein 3)
- TNFRSF10B (TNF receptor superfamily member 10b)
- TNFSF4 (TNF superfamily member 4)
- TNIP1 (TNFAIP3 interacting protein 1)
- TRIAP1 (TP53 regulated inhibitor of apoptosis 1)
- TRIM22 (tripartite motif containing 22)
- TXNL4B (thioredoxin like 4B)
- ZMAT3 (zinc finger matrin-type 3)
- ZNF274 (zinc finger protein 274)
- ZNF331 (zinc finger protein 331)
- ZNF451 (zinc finger protein 451)

Down-regulated or lower (150):
- NCAPG (non-SMC condensin I complex subunit G)
- CCNB2 (cyclin B2)
- RFC2 (replication factor C subunit 2)
- RAD51 (RAD51 recombinase)
- CDKN3 (cyclin dependent kinase inhibitor 3)
- NUSAP1 (nucleolar and spindle associated protein 1)
- GPSM2 (G protein signaling modulator 2)
- LPAR1 (lysophosphatidic acid receptor 1)
- FGFR3 (fibroblast growth factor receptor 3)
- CDC20 (cell division cycle 20)
- PCLAF (PCNA clamp associated factor)
- CCNF (cyclin F)
- TIMELESS (timeless circadian regulator)
- PTPRZ1 (protein tyrosine phosphatase receptor type Z1)
- TUBB (tubulin beta class I)
- DPYSL2 (dihydropyrimidinase like 2)
- DLGAP5 (DLG associated protein 5)
- GABRP (gamma-aminobutyric acid type A receptor subunit pi)
- OIP5 (Opa interacting protein 5)
- TK1 (thymidine kinase 1)
- ARL6IP1 (ARL6 interacting reticulophagy regulator 1)
- CNN3 (calponin 3)
- SORBS2 (sorbin and SH3 domain containing 2)
- RFC5 (replication factor C subunit 5)
- POLE2 (DNA polymerase epsilon 2, accessory subunit)
- NFIB (nuclear factor I B)
- KIF23 (kinesin family member 23)
- LBR (lamin B receptor)
- SEPHS1 (selenophosphate synthetase 1)
- CENPF (centromere protein F)
- MCM10 (minichromosome maintenance 10 replication initiation factor)
- NDC80 (NDC80 kinetochore complex component)
- ANXA1 (annexin A1)
- EFEMP1 (EGF-like fibulin extracellular matrix protein 1)
- RBBP4 (RB binding protein 4, chromatin remodeling factor)
- NFATC3 (nuclear factor of activated T cells 3)
- GTSE1 (G2 and S-phase expressed 1)
- DHFR (dihydrofolate reductase)
- CEACAM6 (CEA cell adhesion molecule 6)
- KIF18B (kinesin family member 18B)
- CDCA3 (cell division cycle associated 3)
- NRGN (neurogranin)
- VRK1 (VRK serine/threonine kinase 1)
- YKT6 (YKT6 vesicular SNARE protein)
- GSTA1 (glutathione S-transferase alpha 1)
- LMNB1 (lamin B1)
- CENPA (centromere protein A)
- CENPE (centromere protein E)
- KIF11 (kinesin family member 11)
- TMSB15A (thymosin beta 15A)
- PTP4A2 (protein tyrosine phosphatase 4A2)
- RRM2 (ribonucleotide reductase regulatory subunit M2)
- ERBB3 (erb-b2 receptor tyrosine kinase 3)
- CIT (citron rho-interacting serine/threonine kinase)
- ASPM (assembly factor for spindle microtubules)
- CDK14 (cyclin dependent kinase 14)
- LMNB2 (lamin B2)
- PSPH (phosphoserine phosphatase)
- PIMREG (PICALM interacting mitotic regulator)
- TBL1XR1 (TBL1X/Y related 1)
- NSD2 (nuclear receptor binding SET domain protein 2)
- NME4 (NME/NM23 nucleoside diphosphate kinase 4)
- KIF15 (kinesin family member 15)
- YWHAE (tyrosine 3-monooxygenase/tryptophan 5-monooxygenase activation protein epsilon)
- TUBA1A (tubulin alpha 1a)
- MCM4 (minichromosome maintenance complex component 4)
- CENPU (centromere protein U)
- BUB1 (BUB1 mitotic checkpoint serine/threonine kinase)
- ANP32E (acidic nuclear phosphoprotein 32 family member E)
- SPARC (secreted protein acidic and cysteine rich)
- S100A12 (S100 calcium binding protein A12)
- PLK1 (polo like kinase 1)
- CAST (calpastatin)
- NETO2 (neuropilin and tolloid like 2)
- PXMP2 (peroxisomal membrane protein 2)
- PRC1 (protein regulator of cytokinesis 1)
- RACGAP1 (Rac GTPase activating protein 1)
- HJURP (Holliday junction recognition protein)
- HMMR (hyaluronan mediated motility receptor)
- MCM3 (minichromosome maintenance complex component 3)
- MSH6 (mutS homolog 6)
- TMPO (thymopoietin)
- SHCBP1 (SHC binding and spindle associated 1)
- PBK (PDZ binding kinase)
- HMGB1 (high mobility group box 1)
- UNG (uracil DNA glycosylase)
- MCM6 (minichromosome maintenance complex component 6)
- VCAN (versican)
- BIRC5 (baculoviral IAP repeat containing 5)
- CDC6 (cell division cycle 6)
- GINS1 (GINS complex subunit 1)
- SPC25 (SPC25 component of NDC80 kinetochore complex)
- CDC25A (cell division cycle 25A)
- TOP2A (DNA topoisomerase II alpha)
- MAD2L1 (mitotic arrest deficient 2 like 1)
- ADD3 (adducin 3)
- HSPA8 (heat shock protein family A (Hsp70) member 8)
- ASF1B (anti-silencing function 1B histone chaperone)
- KIF4A (kinesin family member 4A)
- CEP55 (centrosomal protein 55)
- SKP2 (S-phase kinase associated protein 2)
- GINS2 (GINS complex subunit 2)
- TPX2 (TPX2 microtubule nucleation factor)
- FAM3C (FAM3 metabolism regulating signaling molecule C)
- PRIM1 (DNA primase subunit 1)
- MKI67 (marker of proliferation Ki-67)
- BUB1B (BUB1 mitotic checkpoint serine/threonine kinase B)
- DCK (deoxycytidine kinase)
- PAFAH1B3 (platelet activating factor acetylhydrolase 1b catalytic subunit 3)
- TRIP13 (thyroid hormone receptor interactor 13)
- NCAPG2 (non-SMC condensin II complex subunit G2)
- TLCD3A (TLC domain containing 3A)
- TMEM109 (transmembrane protein 109)
- TTK (TTK protein kinase)
- KIF14 (kinesin family member 14)
- CCNA2 (cyclin A2)
- FABP7 (fatty acid binding protein 7)
- CENPN (centromere protein N)
- DSCC1 (DNA replication and sister chromatid cohesion 1)
- CDC42 (cell division cycle 42)
- MELK (maternal embryonic leucine zipper kinase)
- AURKA (aurora kinase A)
- IMPA2 (inositol monophosphatase 2)
- TSPAN13 (tetraspanin 13)
- ESPL1 (extra spindle pole bodies like 1, separase)
- NCAPH (non-SMC condensin I complex subunit H)
- KIF20A (kinesin family member 20A)
- HMGB2 (high mobility group box 2)
- RNF130 (ring finger protein 130)
- FOXM1 (forkhead box M1)
- STMN1 (stathmin 1)
- NR2F2 (nuclear receptor subfamily 2 group F member 2)
- NEK2 (NIMA related kinase 2)
- HNRNPA2B1 (heterogeneous nuclear ribonucleoprotein A2/B1)
- MYBL2 (MYB proto-oncogene like 2)
- SPINK1 (serine peptidase inhibitor Kazal type 1)
- ANP32A (acidic nuclear phosphoprotein 32 family member A)
- RFC3 (replication factor C subunit 3)
- FSTL1 (follistatin like 1)
- FEN1 (flap structure-specific endonuclease 1)
- MEX3D (mex-3 RNA binding family member D)
- DTL (denticleless E3 ubiquitin protein ligase adapter)
- NEIL3 (nei like DNA glycosylase 3)
- CDK1 (cyclin dependent kinase 1)
- UBE2C (ubiquitin conjugating enzyme E2 C)
- DEPDC1 (DEP domain containing 1)
- HOPX (HOP homeobox)
- RPA1 (replication protein A1)
- TACC3 (transforming acidic coiled-coil containing protein 3)
- FBXO5 (F-box protein 5)
